Organism: Homo sapiens
Source: Harmonizome dataset LINCS L1000 CMAP Chemical Perturbation Consensus Signatures
Set type: small molecule perturbation
Association: gene-small molecule associations by differential expression of gene following small molecule perturbation
Measurement: gene expression by L1000 assay

Increased expression (241):
SLC7A6, RPL23A, RPL41, ELAVL1, MEF2A, GADD45G, RPL31, AP1S2, RPS15, MOAP1, RPL9, MARCHF6, HDHD3, OSBPL9, UNC45A, PGAP1, PEPD, RPS18, ATF7IP2, SYNE2, PLXNA3, CTTN, ABI2, PYY2, OR7E14P,
ME2, KCNIP2, CYP4F12, PHKG2, VPS26C, RPL17, RPS10, GSTM2, TSPYL4, RPS4X, SLC9D1, B3GNT2, LRRC42, SACK1E, ZBTB25, BPNT2, TRAK1, PDGFB, RPL32, SLC30A9, POM121, KLHL12, LIPE, RPS23, E2F5,
IDH3A, HP, PER1, LARGE1, CIDEC, SLC19A3, PAWR, TMED10, IBSP, ATXN3, IL21R, RPL30, ITSN1, ENTPD6, SF3B4, TM2D3, LZTS3, CAMKMT, RPS6KA3, ARHGEF18, TOP6BL, RCN2, SOX4, APBB3, FMR1,
UTRN, TLK1, AGPAT3, EDC3, MARCHF2, CHP1, UBE2B, IVNS1ABP, RPL7A, RPS7, WDR48, TMEM135, MPPE1, RPL39L, RPS26, CFL1, ARPC5, ACAA1, B3GNT3, POLR3F, CLN3, UBL3, EAPP, IL22RA1, SLC9A6,
UNC119, GRAMD2B, HPGD, TGM5, TTC3, NPR3, WRN, SYT5, THEMIS2, STK38L, ARHGEF11, PDIA5, IBA57, SLC25A46, HDGFL3, DBNDD1, RPL27, MAB21L2, LMBRD1, ZDHHC13, ZFYVE21, GSTM1, EPAS1, TRAPPC10, PIGN,
CLDN1, MCCC1, IHH, TTLL3, YJU2B, MC1R, ANKRA2, HTATIP2, COX5A, TRAM1, CCL1, IL1R2, ZNF443, PPT2, CHPF2, SLC8B1, LRRC8E, GSN, TM7SF2, SCP2, USP33, ZBTB7B, CES1, NAP1L3, TSPAN3,
HOXB13, STX7, GLI1, PDCD2, PDCD6IP, TMEM259, LRRN3, PLA2G2A, PRKAR2B, PTGER3, RAB5A, CYP46A1, RAB1A, GORASP2, ALDH7A1, C21orf91, MOB1A, ZNF37BP, ERC2, AKTIP, AOPEP, PMS2P3, ITGB3, SLC35A3, SST,
FER, TRAPPC2, PRKRA, RPS13, TNNI3, NKTR, VPS13D, TFDP2, RAB11FIP1, GATA4, MYL7, SLC35C1, DNAH3, RGS6, PRELID3A, BCL2L11, BICRA, SIAH1, IER3IP1, SEMA3G, BICD1, TIMP2, CHMP2B, COQ10B, DAPK1,
MREG, ADPRM, TFF2, SPSB1, CHMP1B, CRYZL1, PLIN1, MCC, TM4SF5, HPSE, SPTBN2, S1PR1, ACVR2A, SMAD4, MOCS1, HS6ST1, MAVS, SORT1, SLC17A5, GPC1, SLC1A4, RAB9A, ATP6V1H, ARFIP2, IDUA,
ANKZF1, BTNL8, B4GALT4, ZNF493, PDCD4, ATP7A, UPK1B, RFXAP, KLK11, PML, PTBP3, DYRK1B, KLF3, CYTH3, TSLIG2, BBS7

Decreased expression (330):
MMP27, OR7E24, GRM5, DPM3, LINC00588, CFAP68, KIR2DS4, GRM7, LOXL2, RAC1, ZIC4, CNR2, IFNA10, MMP1, FGF4, TOMM34, TK1, ATP5ME, LASP1, CASP1, ECI1, PTPRK, EXT1, GRM6, CNTN5,
FOXF1, MYO1F, BCAN, ITGA8, USP12P1, CISD1, IFNA16, FAM66D, CD320, CAMK1G, PSMB2, KRT31, TMEM39B, C1orf21, CDH4, SLC34A1, TRPV5, CSF3R, ASIC1, IFNA4, SF3A3, IFNA14, DPAGT1, EIF3H, ADH6,
TMEM258, MCM5, KCNJ2, ERLIN1, PCDH11X, COL6A3, PHGDH, ARHGAP25, COL6A2, PPEF2, CLIC1, TMX2, HRH4, EVA1B, NMBR, PCDH12, FEN1, LMAN1L, SEC14L5, KCNJ10, AOAH, CYP2B6, TBX3, ATG10, IFNA7,
NPVF, NRIP2, FSTL1, DEFA5, EOLA2-DT, CYP2U1, ASCL3, S100A8, CD63, HS3ST3B1, IL3, SNRPD3, WDR74, ARHGAP21, AIPL1, MMP20, GRM8, KRTAP4-7, FZD10, EIF3D, H2AX, LRRC14, HLA-F-AS1, CDCP1, TLR8,
KIRREL1, LIPC, BRINP1, CNGB3, POU4F2, INCENP, TECTA, SLITRK3, DLG2, RNF43, FAM76A, NDN, MRAP, COL8A2, TMEM186, RALY, CSN3, ARIH2, JCHAIN, UQCR10, PBX1, GPR18, FGL2, TRPC5, MRM2,
BRS3, ZNF154, KRT33B, KCNH6, RIC3, AP2M1, PTPN18, NEB, HTR2C, VEGFC, REN, ZNF80, SLC2A2, CST4, KRT84, GSS, GPN1, IFNA1, LRP5L, GUCY2F, UBE2C, OR2B2, TBL3, S100A6, EIF3B,
SPTLC3, NALF1, SCAND1, CTNNBL1, CX3CR1, COX8A, EXO5, HGF, TAS2R3, GPX5, LDLRAD4, CPNE1, F10, TLL1, CNP, GSC2, IGFBP6, ST8SIA3, RTF2, KCNJ3, TBX21, IFNA21, VDAC3, SLC5A4, PHC2,
CHIA, MYRIP, PLK2, COA3, NECAP2, ESRRB, TRPC3, KRTAP2-4, MMP2, LARP4B, VPS11, PDE6B, DRAP1, ZNF257, ZMYM4, OGFOD3, CAPN6, PYCR1, IL11, HK1, TMEM109, IGF2BP1, MAGEC3, CSN1S1, TAS2R9,
HLA-DRB6, F2RL3, MGST2, KNL1, DYNLRB1, MZT2A, HSPBP1, MC3R, GABRR1, ALG3, MNDA, PLEKHA5, TMEM144, BMS1, DCHS2, PIGV, NKIRAS2, KIF4A, CYP7B1, DGKG, CUTA, ADGRV1, DIAPH3, NMU, MMP3,
CNDP2, DCC, RCC1L, AMELX, LY6E, UBE2I, SEMA3A, CCL4, SHMT2, NOC2L, SUPT4H1, TRPM2, KCNH1, ZNF544, MAGEF1, G6PC2, SLCO1B1, SEC14L3, NRAP, LATS1, PDZRN4, COPZ1, CNKSR2, SCGB1D1, DPPA4,
PFDN2, TRIM10, DALRD3, SLCO2A1, H2BC12, CCL16, WRNIP1, LRRC17, TXLNA, LINC00652, KBTBD11, PMCHL1, ENO1, MEFV, EFHD2, YWHAH-AS1, GCM2, H3-4, KIR2DL4, FARP1, SSR2, POLR2C, NALF2, VENTXP1, TLX1,
APTX, RAG2, MCM3, TBC1D29P, SLCO1B3, PHLDA1, TAS2R8, OR2C1, CTSL, ERGIC3, FLNC, KIAA0930, ASB8, OR2B6, IL2RB, FOXM1, S1PR5, PSG9, ZAP70, PA2G4, OR2J3, MRPL40, PEF1, APP, ZNF205-AS1,
FXYD5, RGSL1, NLGN1, CBLIF, SNU13, IQCH, KLRB1, NPTX1, UTP20, SH3BGRL3, RGS4, ELOB, NOL10, CXCR2, RPL13P5, DMBT1, AMOT, IL33, RYR3, ITGAL, GABRA2, ITGAX, TRPA1, ANKRD11, LAMC3,
PAX4, IL1B, PPEF1, UNC5C, PKD2L2

Set: BRD-K09376136
